# CPC006 PC3 24H-cyt997-1.0

Organism: Homo sapiens
Source: Enrichr library LINCS L1000 Chem Pert
Set type: genes differentially expressed after treatment with a drug or compound
Resource: https://clue.io/

Up-regulated or higher (72):
- WASHC3 (WASH complex subunit 3)
- SMNDC1 (survival motor neuron domain containing 1)
- SMYD3 (SET and MYND domain containing 3)
- CROCC (ciliary rootlet coiled-coil, rootletin)
- ABCD3 (ATP binding cassette subfamily D member 3)
- LSM14A (LSM14A mRNA processing body assembly factor)
- ME2 (malic enzyme 2)
- QKI (QKI, KH domain containing RNA binding)
- CLDN15 (claudin 15)
- MTMR7 (myotubularin related protein 7)
- CLDN7 (claudin 7)
- HROB (homologous recombination factor with OB-fold)
- CCL18 (C-C motif chemokine ligand 18)
- DRAM1 (DNA damage regulated autophagy modulator 1)
- UBE2C (ubiquitin conjugating enzyme E2 C)
- EMC7 (ER membrane protein complex subunit 7)
- CARS2 (cysteinyl-tRNA synthetase 2, mitochondrial)
- ANXA11 (annexin A11)
- MAP2K2 (mitogen-activated protein kinase kinase 2)
- RPN1 (ribophorin I)
- DAXX (death domain associated protein)
- MEIS3P1 (Meis homeobox 3 pseudogene 1)
- CACNG5 (calcium voltage-gated channel auxiliary subunit gamma 5)
- LINC00574 (long independently transcribed non-coding RNA 574)
- PIK3R3 (phosphoinositide-3-kinase regulatory subunit 3)
- OXCT1 (3-oxoacid CoA-transferase 1)
- ACAA2 (acetyl-CoA acyltransferase 2)
- HLA-B (major histocompatibility complex, class I, B)
- CDHR1 (cadherin related family member 1)
- BMP10 (bone morphogenetic protein 10)
- HEMK1 (HemK methyltransferase 1, mitochondrial release factors N(5)-glutamine)
- CTBP2 (C-terminal binding protein 2)
- AQP1 (aquaporin 1 (Colton blood group))
- CCHCR1 (coiled-coil alpha-helical rod protein 1)
- BCR (BCR activator of RhoGEF and GTPase)
- AKR1C3 (aldo-keto reductase family 1 member C3)
- ANGEL2 (angel homolog 2)
- NCR3 (natural cytotoxicity triggering receptor 3)
- YJU2 (YJU2 splicing factor homolog)
- ADAM17 (ADAM metallopeptidase domain 17)
- PSIP1 (PC4 and SRSF1 interacting protein 1)
- TBXA2R (thromboxane A2 receptor)
- CNPY4 (canopy FGF signaling regulator 4)
- HOMER2 (homer scaffold protein 2)
- LDB3 (LIM domain binding 3)
- CTTN (cortactin)
- ARIH1 (ariadne RBR E3 ubiquitin protein ligase 1)
- SPDL1 (spindle apparatus coiled-coil protein 1)
- CARMIL1 (capping protein regulator and myosin 1 linker 1)
- CHRNA4 (cholinergic receptor nicotinic alpha 4 subunit)
- FBN1 (fibrillin 1)
- ERG (ETS transcription factor ERG)
- MT1G (metallothionein 1G)
- PHKB (phosphorylase kinase regulatory subunit beta)
- APBB2 (amyloid beta precursor protein binding family B member 2)
- JPT2 (Jupiter microtubule associated homolog 2)
- C1QB (complement C1q B chain)
- CENPS (centromere protein S)
- EPHX2 (epoxide hydrolase 2)
- TSKU (tsukushi, small leucine rich proteoglycan)
- NTRK2 (neurotrophic receptor tyrosine kinase 2)
- COPZ1 (coat protein complex I subunit zeta 1)
- IKBKE (inhibitor of nuclear factor kappa B kinase subunit epsilon)
- NBR1 (NBR1 autophagy cargo receptor)
- DTNB (dystrobrevin beta)
- BCLAF1 (BCL2 associated transcription factor 1)
- IKBKB (inhibitor of nuclear factor kappa B kinase subunit beta)
- CPN2 (carboxypeptidase N subunit 2)
- APOA1 (apolipoprotein A1)
- C1orf35 (chromosome 1 open reading frame 35)
- CREB3L1 (cAMP responsive element binding protein 3 like 1)
- FSD1 (fibronectin type III and SPRY domain containing 1)

Down-regulated or lower (75):
MYL9, NR2C2, CCL17, CIAPIN1, TALDO1, PGAM1, FN1, KCND3, TJP1, RECK, AMBRA1, IL22RA1, AMD1, NOC2L, MAPKAPK2, CLN3, NRSN2, ARHGEF7, ANO10, ALDH9A1, RUVBL1, CALY, CHRNA4, TMEM267, NUS1P3,
CLTC, SYPL1, KRT31, REEP5, ERO1A, CDK4, CNOT4, CHN2, TRAM2, METTL4, IFI44L, FOLH1, TM9SF3, GNAS, BCAR3, BCL6, TRIM2, RPAP1, COMT, ACTB, CASKIN2, PAFAH1B3, ANK2, ERAP1, TCF12,
ZWINT, PIP4K2B, ABCA1, PPIA, CALU, ADAMTS7, FOXK2, GOLGA2, STK17A, NRAS, DDX3X, ID4, AKAP9, DUSP3, PPFIBP2, LSR, CES3, ADGRE3, LOC100170939, ATP5MG, HUS1, CEACAM5, IKBKE, CLEC1B, CLDN11
